# RAB31

Organism: Homo sapiens
Source: CM4AI KOLF21J CRISPRi Gene Perturbation Atlas, Harmonizome

Up-regulated genes (247):
ACRBP, ACSBG2, ADGRE3, ALDH1A1, ALDH3B2, ALLC, ALOX15, ALX1, AMACR, ANGPTL6, ANKRD40, ANKRD62, APH1B, ARFIP2, ARHGAP36, ARL14EPL, ARSF, ART1, AWAT2, B4GAT1, BARHL1, BNC1, C1orf50, C1QTNF3, C20orf144,
C2orf72, C3orf80, C5AR2, C8B, C9, CACNA2D1, CALR3, CBLIF, CBX8, CCDC154, CCDC17, CCDC9B, CCND1, CDH6, CELA1, CHADL, CHAF1A, CHD2, CHID1, CHST1, CHST5, CIMIP6, CITED1, CLDN2, CLEC18B,
CNR2, CNTFR, COX7A1, CRH, CSF3R, CSNK2A3, CST11, CT55, CXCL16, CYP3A43, CYP4F12, DAO, DAPL1, DDX5, DHX57, DIPK2B, DLST, DND1, DNMT3A, EBI3, EFHB, ELL3, EML1, ENDOU, EPHX4,
ERAP2, EXOC1L, EXOC6, F11, F13A1, FAHD2B, FASN, FCER1G, FCHO2, FKTN, FNDC9, FOXC1, FOXI2, FOXN3, FSCN2, FYRD1, GAB3, GADL1, GAL3ST2, GALNT16, GALNT9, GBP6, GGACT, GIP, GK3,
GLOD4, GLUD2, GLYAT, GOLGA7, GRIA2, GZF1, H2BC11, HAO2, HHEX, HK3, HNF1B, HOXB3, HYDIN, IDH3B, IFITM1, IGFL3, IL40, INKA1, INSYN2A, INTS13, IRX5, ITGBL1, KCNA7, KCNE4, KLHL6,
L3MBTL3, LEP, LGALS4, LMO7, LOC107986837, LPL, LRRC72, LRRK2, LTF, MAP4, MAPK1IP1L, MCFD2, MDFIC2, MEPE, MESP1, MLN, MMP3, MORC1, MRPL53, MS4A6E, MSANTD1, MSMP, MT1M, MYADM, MYH9,
NCR3, NECAB1, NES, NIM1K, NMI, NOTO, NPIPA5, NUDCD1, NUTM2B, NXNL1, NYX, OIT3, OLA1, OR10A4, OR2AP1, OR2I1, P2RX1, PCDH12, PDYN, PGM5, PIH1D2, PLA2G12B, PLA2G6, PLCB1, PLET1,
PODN, POM121C, PRDM7, PRR35, PRSS54, PTH, PTPN7, PTPRH, PYY, R3HDML, RAB40AL, RAD21L1, RARB, REM2, RNASE13, RNF168, RNF227, RSPH4A, SAMHD1, SCGN, SDS, SFPQ, SGCG, SH3TC2, SIX3,
SLC15A5, SLC2A9, SLC36A2, SLC41A2, SLC46A3, SLC5A7, SLC6A12, SLC9C2, SLITRK1, SMCO3, SMIM45, SOD3, SPATA31H1, SST, STOML3, SYT15B, TAF4, TAS1R1, TBX1, TBX22, TEX101, TEX14, TGFB3, TH, TLN1,
TMEFF2, TMEM225B, TMEM236, TMEM86B, TMPRSS11B, TNFRSF9, TNNC2, TNS1, TOP3A, TWIST1, UCP3, UPK1B, VASN, VWA3B, WNT11, WNT9B, ZBTB8B, ZFP41, ZNF441, ZNF445, ZNF772, ZNG1A
